GATA3 (DataSet_03_103)
Homo sapiens, KnockTF

Method: differential expression after knockdown or knockout of a transcription factor or cofactor; direction is not given

Most changed genes, in the source's order (500):
GDF15, TXNIP, SPINK6, NUDT2, SSRP1, DDIT3, EGR1, DEFB1, CCNB1, AKR1C4, ACLY, SMOC1, KSR1, TBX2, PRSS23, AKR1C2, ZNF79, SLC27A2, DNAJC3, C4BPB, FGFBP1, DEGS1, JPT1, TSPAN8, CD24,
ZNF627, PSG4, TCN1, CYBRD1, RBM17, LPAR5, GPNMB, STC2, DYNC1LI2, RAB26, MTR, TMEM41B, TTL, H2BC12, ITPRIP, FTH1, IQGAP1, NR4A2, HOXA5, SLC11A2, DIO2, LIMA1, GSTM3, KLHL15, ERO1A,
SRP9, TSPAN13, CA9, PPP1R15A, COL1A1, SLC30A7, SPRED1, ZNF20, FOS, BACE2, OPTN, CASP1, ARIH2, TCEAL3, VEZF1, COL4A6, CD83, ZNF217, ALCAM, YPEL5, ACYP1, ETFRF1, NACC2, FAR1, AKR1C3,
RALA, COQ10A, RAB17, ATF3, SERPINB5, SLC48A1, TMEM187, INSIG2, WFDC21P, KLHL12, PAFAH1B1, PABIR2, EIF2S1, SGMS1, TMEM170A, PLOD2, FBXO28, NRBP2, LARP7, NPFFR2, ANKRD40, AEN, JUNB, BTG3, FAM32A,
PDCD6IP, H1-2, CHIC2, CHCHD7, MLLT11, ACTR2, LAS1L, ARPC5, UBE2N, EPM2AIP1, TM2D1, NDFIP2, ADO, IFI27L1, MAP2K4, PHF21A, HEY2, GLCCI1, PGAM1, H2BC21, DDX46, GALNT11, KIAA1671, CSGALNACT2, SPC24,
JAZF1, ZNF707, CADM1, ARNT2, FANCL, KIF11, FEM1B, NPTX1, RNF10, B3GNT1, DNAJB9, SLC7A11, ISCA1, PSME1, RAB22A, TLE6, SIPA1L2, PLEKHF2, PPM1D, ZNF34, PRPH, TRAPPC3, DUSP1, PPP2R5A, RAP2C,
MRPS25, STXBP6, RAB11FIP1, HSBP1, TOR1AIP2, LPP, RUSC1, RPL28, TMEM79, ABCB10, PCMTD2, CREG2, PGAM4, JMY, HES4, PIM1, DRAM1, JUN, PBK, HOXB5, DHRS1, SLC25A36, CYCS, BPNT1, HINT3,
RAB30, TYW3, TM4SF1, GEMIN2, SKIL, RNF103, KIF5B, PEBP1, EIF2S2, MYC, LIX1L, RNF217, KIFC2, SMAD7, SNHG4, PFN2, C1GALT1C1, PSG1, GMFB, MITD1, GNB1, WNT5A, KLHL11, CBR4, TRPM4,
CITED4, LSM14A, SUGT1, PGRMC2, SERPINI1, GATA2, MFAP3, ADGRG1, SLC66A3, INO80C, ITGB8, DCUN1D3, SAFB2, CHMP4B, PSG5, HES2, UBE2J1, PGM2L1, LLPH, PGP, VWA5A, MTDH, GGA2, CLDND2, SAP30L,
H2AC19, TTC33, C4BPA, SLC44A1, KYAT1, PLAC1, IRAK2, USP14, RAI14, RP9, FEN1, FBXO45, MXD4, SAMD8, BTG2, UBL4A, CAMK2G, CMTM3, LIN54, ATM, GAL, NME3, CEBPG, BMP6, SLC25A35,
IRS2, PSMG4, SYTL4, UGT1A7, PAFAH1B3, SPTY2D1, ZNF823, ZNF564, SDF2L1, LOC100131801, FAM120A, JPT2, CXCL2, MUC1, TRABD, ZFP36, LHX4, MYO1G, IFI27, SDHAF3, UBE2Q1, PMEPA1, MBOAT7, CSTF3, SERINC1,
SHTN1, WDR1, H2BC11, PGBD3, PDE3A, NDRG3, BNIP3L, RBBP7, PRRG1, NEK6, ZSCAN29, OLR1, HSPA5, RPL15, SLC25A12, LYPD3, TIMCC, LARP4B, SIRT1, TMEM9B, HMGCS1, UBE4B, IER3, PIGC, SLC8B1,
CDKN2AIP, FOXO4, UBA5, COL7A1, EP400, SAMD9, NUFIP2, PPP1R2, FAM111A, EEIG2, NIPA1, H2AC6, CKS2, ANXA8L1, KRT34, GOLGA7, QPRT, PRKAA1, LY6K, SYNJ2BP, OLFML1, UBE2F, TUBB, TOMM34, SDC4,
HYAL1, CTDSPL, DNAJA2, KCTD15, RPIA, IFIT1, RPL22, SNORD31, H2AC18, SNORA61, UBFD1, VGLL3, PIGY, PCF11, CPA4, CORO1C, ELK4, CRISPLD2, TFRC, CHST3, PROCR, ZNF121, RFX5, FAHD1, NEIL2,
ATG3, MTFR1, TMEM203, ETV6, RAB1A, SCHIP1, SLC6A10P, SALL4, LYRM7, DPM3, ELP3, ZNF616, SLC38A2, KIF14, AKAP8, ANKRD28, TM2D3, BCAT1, UBQLN2, NSF, DDTL, MRPL57, HMGN4, IFITM1, LSM5,
PCGF1, ZDHHC23, RAD23B, EBP, RNASEH1, RAB40B, RASSF9, ERCC6, SPACA6, H2BC5, AKIRIN2, C1QTNF1, TMEM158, RAB11FIP2, ZHX3, ZNF260, S100A3, HES1, QSOX2, ASF1A, FOLR1, SUCLG2, PURB, RPS6KB1, MED30,
ARCN1, IDI1, ZNF207, WDR77, NCOA3, RAB10, TMEM123, PRKAA2, ATF2, ACKR3, SRF, EBI3, LMO7, DHRS3, ANKRA2, VPS26A, ARL6IP5, PCGF2, ANGEL2, TMEM181, DOK4, TPMT, LOC400027, ASNS, DSTN,
EXOSC6, ANKRD49, PSAT1, HSPA2, ARK2C, APPBP2, HSP90AB1, SNRPD3, RHEB, CRLS1, S100P, DDX50, NASP, MRPL52, RBMS2, VPS33A, OTULIN, FGF2, TSR1, ZMYM6, MAT2A, NUSAP1, POLA2, OXR1, ACTL6A,
CCT5, GCA, TLE1, JADE2, CAT, MRPL50, HNRNPH2, CARD16, ZBTB20, RNF169, HNRNPA0, HSPBAP1, PARP14, EIF4A2, ABCA7, XRCC5, ITCH, SLC1A3, CCDC88B, GNG11, NAGPA, WDR36, ZDHHC9, WDR6, ETF1,
COL4A5, H4C8, TPRG1L, KCTD9, TMEM39A, TRAP1, RIOK3, SOCS7, SLC25A1, ZNF431, MXD3, CBLB, ELOVL3, GTF2H3, VMA22, SSR1, GALNT6, MEX3B, UBE2L3, TMEM139, ANG, CNOT6, DLGAP5, SLC43A2, GFPT1
